FGFR1 knockdown 96h HA1E
Homo sapiens, Enrichr library L1000 Kinase and GPCR Perturbations

Set type: genes differentially expressed after knockdown, knockout, mutation or overexpression of the named gene
Resource: https://clue.io/

Up-regulated or higher (300):
ABCB4, ABO, ABR, ACAP2, ACOT11, ACOX1, ADAM22, ADARB1, ADCK2, AGR2, AKT2, ALG12, ANKRD55, ARID1A, ARL15, ASMTL-AS1, ATF2, BAIAP2, BTRC, C5, CACNA1B, CADM4, CASS4, CBFA2T2, CC2D1A,
CCNK, CCT8L2, CDK5R1, CDKL2, CELSR1, CEP104, CFAP410, CHAT, CIITA, CLCN2, CLEC16A, CLOCK, CNOT3, CNOT4, COL19A1, CPLANE2, CPSF4, CREBBP, CROCC, CRYBA1, CSTA, CUL9, CYP7B1, DLGAP1, DNAH9,
DPEP2, DUSP21, DUX4L8, EDA2R, EEA1, EFNA5, EFR3B, ELAC1, ENOX2, EPCIP, F2RL2, FAS, FCER2, FDXR, FEM1B, FETUB, FFAR3, FGFR2, FKBP4, FSCN2, FUBP1, FZR1, GADD45A, GLYR1, GMEB2,
GNG13, GNPTAB, GPR20, GPR27, GPR37L1, GPR4, GPR50, GPR75, GRM1, GTF3C5, HCG4B, HDAC5, HDGFL3, HERC2, HES2, HIPK3, HLA-DRB4, HLA-DRB6, HLCS, HNF4A, HNRNPUL2, HOXA2, HOXC5, HS3ST3B1, IBA57,
IKBKB, IL12RB1, ILF3, INPP5B, INSL6, INTS1, IRF5, IRS4, ITPR2, JRKL, KANSL3, KATNBL1, KAZN, KCNC3, KIF25, KLF8, KLHL1, L3MBTL1, LAMA1, LDAH, LILRB3, LLGL1, LMF2, LMTK2, LMX1B,
LOC284244, LOC441204, LRP12, LRRC1, LUZP2, LYN, MAP1A, MAP3K2, MAPK11, MARK2, MCF2, MCM3AP, MEF2C, MLXIP, MMP16, MMP24, MRE11, MRTFA, MTHFR, MTSS2, MYO15A, MYO9B, NCAPH2, NEUROG3, NFATC1,
NFIX, NFRKB, NPRL3, NRXN2, NUP50, OBSCN, OR2S2, OR7A17, OR7C1, OSBPL7, OTUD7B, P2RX2, P2RX7, P4HA2, PACC1, PACS1, PAPPA2, PART1, PARVB, PCDHA3, PCDHGA11, PCNX2, PCYT1A, PDCD6, PDPK1,
PEX26, PEX5, PEX6, PFN1, PI4KB, PIDD1, PKD2L2, PKLR, PLA2R1, PLCB2, PLXNB2, POLDIP3, POLR1C, PPIA, PPP6R2, PRAMEF11, PRDM16, PRDM2, PRKDC, PRO2012, PRR14, PRUNE1, PSG1, PSG4, PSG7,
PTPN12, PTPN6, RAB35, RAB3GAP2, RAB40C, RAB6B, RALGAPA1, RFX1, RGS12, RIN3, RIPPLY3, RPL3, RPL39, RPS23, RPS3, RRH, RRN3P1, SAFB, SBF1, SCN10A, SEMA3D, SGCD, SIGLEC5, SIPA1L3, SLC12A4,
SLC1A4, SLC24A1, SLC25A30, SLC49A3, SLC52A1, SLC6A11, SLC9A3, SLCO5A1, SNAI1, SNAPC4, SNN, SNX29, SOS2, SPIDR, SRRT, SSUH2, STK25, STRN, TAAR5, TAB1, TAF5L, TAF6L, TAOK3, TBC1D22A, TBC1D29P,
TBCD, TBX19, TCF20, TEDAR, TEX261, TFEB, TKFC, TLX1, TLX3, TMEM186, TMPRSS5, TNK2, TOLLIP, TPT1, TRAF3IP3, TRAF6, TREH, TREM1, TRIM15, TRIM48, TTC23, TTC38, TTLL1, TULP1, ULBP1,
UNC45A, USP22, USP29, VAC14, VARS1, VDR, VPS13B, VPS26C, WT1-AS, WWP2, XRCC6, XYLB, ZBED4, ZBTB40, ZFYVE9, ZNF10, ZNF235, ZNF318, ZNF343, ZNF391, ZNF460, ZNF493, ZNF614, ZNF79, ZNF821

Down-regulated or lower (300):
ACKR2, ADAM30, ADGRB1, ADRA1D, ALLC, ALOX12B, AMELY, AMN, ANAPC10, ANAPC13, APBA1, APBB1, APPBP2, ARHGAP11A, AZGP1P1, B4GALT7, BAZ2B, BCKDK, BOK, BORCS8, BRCA2, BTC, BUB1, C10orf88, C14orf93,
C1orf159, CACNA1S, CASR, CCDC30, CCDC57, CCDC82, CCDC85B, CCHCR1, CCN1, CCN2, CCT8, CD28, CDC25A, CDC42EP2, CDK2, CDKN2A-AS1, CDX4, CENPI, CENPO, CENPQ, CEP43, CEP97, CHRD, CLCN1, CNGB3,
CNOT9, COA1, COQ3, COQ6, CPLX2, CRX, CRYBB2P1, CST8, CSTF1, CT62, CTNND1, CTRC, CTRL, CUL2, CYREN, DCAF8, DDAH1, DMC1, DNA2, DNAAF8, DNAH2, DNAJB12, DPH5, DRD4, DSN1,
DUS4L, DUX1, DZIP3, EIF2B3, EIF5A2, ERCC6L, ETV2, ETV4, ETV7, EXOSC2, FABP2, FAM110D, FAM186A, FASLG, FCN2, FEZ2, FGF16, FGF3, FKRP, FNDC8, FOXE3, FOXN1, FSTL1, FZD2, GABARAPL3,
GABRR1, GDF2, GDNF, GFRA2, GFRA3, GINS3, GIPR, GJA5, GJA9, GLMN, GNAS, GNL3LP1, GPR107, GPR135, GPR25, GPR31, GPR39, GRK1, GUCA1A, H2AC4, H2AP, H3C1, H3C3, H4C1, H4C2,
H4C4, HAND2, HDAC6, HDAC7, HMGXB3, HNRNPH3, HRC, HTR6, HTR7P1, HYAL2, IKZF4, IL5RA, ITSN1, JPH2, KCNC2, KCNK7, KCNV2, KDM4D, KIF24, KISS1, KLK15, KRT32, KRTAP5-9, KSR1, LAG3,
LHX1, LIM2, LINC01565, LIPE, LMAN2, LOC100130741, LYZL6, MAGEC1, MAP7D3, MAPK4, MCFD2, MED27, MGAT1, MLN, MOS, MPIG6B, MRM3, MRPL46, MRPS11, MSH6, MTIF2, MTOR, MUS81, MYOG, NACA2,
NCBP3, NDUFA8, NIN, NKX6-1, NOL10, NPAS1, NPHP1, NSD1, NSUN7, NT5C2, NT5M, NUDT7, OPN1SW, OR2J3, ORC5, PATZ1, PAX4, PCBP3, PCGF1, PCNX1, PDCD1, PDIA2, PDIA6, PGK2, PITX3,
PKN2, PLK4, POLDIP2, POLG, POLR3F, PPP4R1, PPY2P, PRDM8, PRIM1, PRKCG, PRRG2, PSMB1, PSMB6, PSMC3IP, PVT1, PYGO1, QPCTL, RABGAP1, RAD51, RAD51B, RAD54B, RAD54L, RASAL2, RBL1, RBM34,
RBMS2, RCE1, RECQL4, RECQL5, RFC1, RFWD3, RHEB, RIF1, RINT1, RNF40, RPL7, RPS6, RRP8, RSU1, RUNX2, RXFP3, SAP30, SCLY, SCN4A, SCN5A, SENP3, SGF29, SHMT1, SIRPB1, SIX5,
SKA1, SLC14A2, SLC2A4, SLC35B1, SLC4A7, SMAD9, SMO, SOX15, SPTLC2, SSTR1, STEEP1, SUV39H2, TBC1D8, TIMM8A, TM9SF1, TMEM121, TMEM208, TNFRSF21, TNR, TOP3A, TOR1A, TP53I11, TPI1, TRAV8-3, TRBC2,
TRBV10-2, TRD, TRGV5, TRIM62, TSFM, TSKS, TSR1, TUBGCP5, TUSC2, TXNDC9, UBR4, UCP3, VENTXP1, WDHD1, WDR25, WIF1, WNT6, WSCD2, ZBTB14, ZNF197, ZNF484, ZNF516, ZNF639, ZNF764, ZSWIM8
